vincamine-2327
Homo sapiens, Harmonizome dataset CMAP Signatures of Differentially Expressed Genes for Small Molecules

Set type: small molecule perturbation
Association: gene-small molecule associations by differential expression of gene following small molecule perturbation
Measurement: gene expression by microarray

Increased expression (99):
- ADAMTS5 (ADAM metallopeptidase with thrombospondin type 1 motif 5)
- AHNAK2 (AHNAK nucleoprotein 2)
- AHSP (alpha hemoglobin stabilizing protein)
- APC (APC regulator of Wnt signaling pathway)
- ARC (activity regulated cytoskeleton associated protein)
- ARHGAP24 (Rho GTPase activating protein 24)
- ARPIN (actin related protein 2/3 complex inhibitor)
- ATG10 (autophagy related 10)
- BHLHE41 (basic helix-loop-helix family member e41)
- BMP2K (BMP2 inducible kinase)
- BTRC (beta-transducin repeat containing E3 ubiquitin protein ligase)
- CASP2 (caspase 2)
- CCDC40 (coiled-coil domain 40 molecular ruler complex subunit)
- CD300A (CD300a molecule)
- CD53 (CD53 molecule)
- CD80 (CD80 molecule)
- CDC42 (cell division cycle 42)
- CLCA1 (chloride channel accessory 1)
- COL8A1 (collagen type VIII alpha 1 chain)
- COPZ2 (coat protein complex I subunit zeta 2)
- CUZD1 (CUB and zona pellucida like domains 1)
- DRD2 (dopamine receptor D2)
- EML2 (EMAP like 2)
- ERCC2 (ERCC excision repair 2, TFIIH core complex helicase subunit)
- FAS (Fas cell surface death receptor)
- FGFR1 (fibroblast growth factor receptor 1)
- GGA3 (golgi associated, gamma adaptin ear containing, ARF binding protein 3)
- GTF3C5 (general transcription factor IIIC subunit 5)
- HFE (homeostatic iron regulator)
- HOXC4 (homeobox C4)
- IGFBP6 (insulin like growth factor binding protein 6)
- IL11 (interleukin 11)
- INO80D (INO80 complex subunit D)
- INSL4 (insulin like 4)
- KLF2 (KLF transcription factor 2)
- KLHDC8A (kelch domain containing 8A)
- KLHL20 (kelch like family member 20)
- KLK13 (kallikrein related peptidase 13)
- KLK8 (kallikrein related peptidase 8)
- KPNA5 (karyopherin subunit alpha 5)
- LBP (lipopolysaccharide binding protein)
- LSS (lanosterol synthase)
- MAPK10 (mitogen-activated protein kinase 10)
- MAPRE2 (microtubule associated protein RP/EB family member 2)
- MED6 (mediator complex subunit 6)
- MUC5AC (mucin 5AC, oligomeric mucus/gel-forming)
- MVB12B (multivesicular body subunit 12B)
- MYCL (MYCL proto-oncogene, bHLH transcription factor)
- NDN (necdin, MAGE family member)
- NEAT1 (nuclear paraspeckle assembly transcript 1)
- NFKBIB (NFKB inhibitor beta)
- OPCML (opioid binding protein/cell adhesion molecule like)
- OSGIN2 (oxidative stress induced growth inhibitor family member 2)
- PARP3 (poly(ADP-ribose) polymerase family member 3)
- PAX9 (paired box 9)
- PHLPP2 (PH domain and leucine rich repeat protein phosphatase 2)
- PILRA (paired immunoglobin like type 2 receptor alpha)
- PLA2R1 (phospholipase A2 receptor 1)
- POPDC2 (popeye domain cAMP effector 2)
- PPARD (peroxisome proliferator activated receptor delta)
- PRODH (proline dehydrogenase 1)
- PSD3 (pleckstrin and Sec7 domain containing 3)
- PTBP3 (polypyrimidine tract binding protein 3)
- PTPN21 (protein tyrosine phosphatase non-receptor type 21)
- PTPN22 (protein tyrosine phosphatase non-receptor type 22)
- PTPRO (protein tyrosine phosphatase receptor type O)
- RABEP2 (rabaptin, RAB GTPase binding effector protein 2)
- RAD23B (RAD23 nucleotide excision repair protein B)
- RBFOX1 (RNA binding fox-1 homolog 1)
- RBMS3 (RNA binding motif single stranded interacting protein 3)
- RPS3A (ribosomal protein S3A)
- SARM1 (sterile alpha and TIR motif containing 1)
- SCRN3 (secernin 3)
- SFRP4 (secreted frizzled related protein 4)
- SH3TC1 (SH3 domain and tetratricopeptide repeats 1)
- SLC1A2 (solute carrier family 1 member 2)
- SLC1A4 (solute carrier family 1 member 4)
- SPAM1 (sperm adhesion molecule 1)
- SPN (sialophorin)
- SPRY2 (sprouty RTK signaling antagonist 2)
- TAOK2 (TAO kinase 2)
- TCHH (trichohyalin)
- TCN1 (transcobalamin 1)
- TMOD1 (tropomodulin 1)
- TPMT (thiopurine S-methyltransferase)
- TPSG1 (tryptase gamma 1)
- VIPR1 (vasoactive intestinal peptide receptor 1)
- XIAP (X-linked inhibitor of apoptosis)
- ZC3H7B (zinc finger CCCH-type containing 7B)
- ZER1 (zyg-11 related cell cycle regulator)
- ZFP36L2 (ZFP36 like 2 zinc finger CCCH-type)
- ZFP64 (ZFP64 zinc finger protein)
- ZNF155 (zinc finger protein 155)
- ZNF518A (zinc finger protein 518A)
- ZNF614 (zinc finger protein 614)
- ZNF646 (zinc finger protein 646)
- ZNF652 (zinc finger protein 652)
- ZNF696 (zinc finger protein 696)
- ZYX (zyxin)

Decreased expression (98):
- NYNRIN (NYN domain and retroviral integrase containing)
- PLA2G3 (phospholipase A2 group III)
- CIC (capicua transcriptional repressor)
- SAYSD1 (SAYSVFN motif domain containing 1)
- CD70 (CD70 molecule)
- KIAA0319L (KIAA0319 like)
- DOK2 (docking protein 2)
- TMLHE (trimethyllysine hydroxylase, epsilon)
- TUBA3C (tubulin alpha 3c)
- IL22 (interleukin 22)
- LRRC37BP1 (leucine rich repeat containing 37B pseudogene 1)
- ATP10D (ATPase phospholipid transporting 10D (putative))
- RPL13P5 (ribosomal protein L13 pseudogene 5)
- SCGB2A2 (secretoglobin family 2A member 2)
- CPED1 (cadherin like and PC-esterase domain containing 1)
- RFPL3 (ret finger protein like 3)
- PRDM16 (PR/SET domain 16)
- HP1BP3 (heterochromatin protein 1 binding protein 3)
- XDH (xanthine dehydrogenase)
- IL1B (interleukin 1 beta)
- LGALS4 (galectin 4)
- MIP (major intrinsic protein of lens fiber)
- POLH (DNA polymerase eta)
- WFDC2 (WAP four-disulfide core domain 2)
- KLHL25 (kelch like family member 25)
- ACADS (acyl-CoA dehydrogenase short chain)
- UNC119 (unc-119 lipid binding chaperone)
- SCN10A (sodium voltage-gated channel alpha subunit 10)
- FAM30A (family with sequence similarity 30 member A)
- CD79A (CD79a molecule)
- GABRA2 (gamma-aminobutyric acid type A receptor subunit alpha2)
- PSG4 (pregnancy specific beta-1-glycoprotein 4)
- CDK3 (cyclin dependent kinase 3)
- PCOTH (prostate and testis expressed opposite C1QTNF9B and MIPEP)
- H2BC11 (H2B clustered histone 11)
- ASAP1 (ArfGAP with SH3 domain, ankyrin repeat and PH domain 1)
- ELSPBP1 (epididymal sperm binding protein 1)
- RHOBTB2 (Rho related BTB domain containing 2)
- USP19 (ubiquitin specific peptidase 19)
- SLC25A23 (solute carrier family 25 member 23)
- TFAP4 (transcription factor AP-4)
- FOXI1 (forkhead box I1)
- NOS1AP (nitric oxide synthase 1 adaptor protein)
- MTHFD2L (methylenetetrahydrofolate dehydrogenase (NADP+ dependent) 2 like)
- KANSL1L (KAT8 regulatory NSL complex subunit 1 like)
- LOC729164
- STIM1 (stromal interaction molecule 1)
- BICRA (BRD4 interacting chromatin remodeling complex associated protein)
- SP1 (Sp1 transcription factor)
- CSF2RB (colony stimulating factor 2 receptor subunit beta)
- TMEM45A (transmembrane protein 45A)
- MTA2 (metastasis associated 1 family member 2)
- FBXO2 (F-box protein 2)
- KCNS1 (potassium voltage-gated channel modifier subfamily S member 1)
- OR12D2 (olfactory receptor family 12 subfamily D member 2)
- F3 (coagulation factor III, tissue factor)
- CDK18 (cyclin dependent kinase 18)
- ITPKB (inositol-trisphosphate 3-kinase B)
- CRMP1 (collapsin response mediator protein 1)
- SDC3 (syndecan 3)
- TTLL1 (TTL family tubulin polyglutamylase complex subunit L1)
- GPR85 (G protein-coupled receptor 85)
- MON1B (MON1 vesicular trafficking associated B)
- ARID3B (AT-rich interaction domain 3B)
- STAG3L4 (STAG3 cohesin complex component like 4 (pseudogene))
- AKR1B10 (aldo-keto reductase family 1 member B10)
- PADI1 (peptidyl arginine deiminase 1)
- ZNF41 (zinc finger protein 41)
- MRPL41 (mitochondrial ribosomal protein L41)
- MMP15 (matrix metallopeptidase 15)
- GPATCH2L (G-patch domain containing 2 like)
- CCDC186 (coiled-coil domain containing 186)
- TBC1D17 (TBC1 domain family member 17)
- KCNA6 (potassium voltage-gated channel subfamily A member 6)
- CEACAM4 (CEA cell adhesion molecule 4)
- ERN2 (endoplasmic reticulum to nucleus signaling 2)
- ACSL4 (acyl-CoA synthetase long chain family member 4)
- RNF19A (ring finger protein 19A, RBR E3 ubiquitin protein ligase)
- FRMPD1 (FERM and PDZ domain containing 1)
- PTPRS (protein tyrosine phosphatase receptor type S)
- SLIT2 (slit guidance ligand 2)
- TENT5C (terminal nucleotidyltransferase 5C)
- IFT70A (intraflagellar transport 70A)
- ADAMTS20 (ADAM metallopeptidase with thrombospondin type 1 motif 20)
- ZSCAN2 (zinc finger and SCAN domain containing 2)
- LY86 (lymphocyte antigen 86)
- FLJ11710
- LYRM9 (LYR motif containing 9)
- RAB3A (RAB3A, member RAS oncogene family)
- GADD45G (growth arrest and DNA damage inducible gamma)
- SLC2A11 (solute carrier family 2 member 11)
- C3orf18 (chromosome 3 open reading frame 18)
- RAB33A (RAB33A, member RAS oncogene family)
- CES3 (carboxylesterase 3)
- PLEKHA2 (pleckstrin homology domain containing A2)
- ZNF862 (zinc finger protein 862)
- OR2S2 (olfactory receptor family 2 subfamily S member 2)
- TNFRSF8 (TNF receptor superfamily member 8)
